# BRD-K90417362_-666_HEPG2_6.0_h_10.0_um

Organism: Homo sapiens
Source: Harmonizome dataset LINCS L1000 CMAP Signatures of Differentially Expressed Genes for Small Molecules
Set type: small molecule perturbation
Association: gene-small molecule associations by differential expression of gene following small molecule perturbation
Measurement: gene expression by L1000 assay

Increased expression (62):
- COL11A1 (collagen type XI alpha 1 chain)
- CYRIA (CYFIP related Rac1 interactor A)
- VAMP1 (vesicle associated membrane protein 1)
- CD9 (CD9 molecule)
- COL10A1 (collagen type X alpha 1 chain)
- IPO13 (importin 13)
- SLC12A8 (solute carrier family 12 member 8)
- MMP1 (matrix metallopeptidase 1)
- HPSE (heparanase)
- COL6A2 (collagen type VI alpha 2 chain)
- IQGAP1 (IQ motif containing GTPase activating protein 1)
- EFEMP1 (EGF-like fibulin extracellular matrix protein 1)
- SULF1 (sulfatase 1)
- SH3BP5 (SH3 domain binding protein 5)
- CD163 (CD163 molecule)
- BCL2A1 (BCL2 related protein A1)
- MXRA5 (matrix remodeling associated 5)
- 1060P11.3
- PEX11A (peroxisomal biogenesis factor 11 alpha)
- CHN2 (chimerin 2)
- SEC63 (SEC63 protein translocation regulator)
- PLP2 (proteolipid protein 2)
- ALOX5 (arachidonate 5-lipoxygenase)
- EIF4G1 (eukaryotic translation initiation factor 4 gamma 1)
- WNT5A (Wnt family member 5A)
- S100A9 (S100 calcium binding protein A9)
- ATF3 (activating transcription factor 3)
- VTCN1 (V-set domain containing T cell activation inhibitor 1)
- ARHGAP32 (Rho GTPase activating protein 32)
- MEIS2 (Meis homeobox 2)
- TFAP2B (transcription factor AP-2 beta)
- TRIM2 (tripartite motif containing 2)
- COL5A2 (collagen type V alpha 2 chain)
- RCBTB2 (RCC1 and BTB domain containing protein 2)
- SLC1A1 (solute carrier family 1 member 1)
- PDE4B (phosphodiesterase 4B)
- KMO (kynurenine 3-monooxygenase)
- S100A8 (S100 calcium binding protein A8)
- PRR15L (proline rich 15 like)
- TPM2 (tropomyosin 2)
- CCL2 (C-C motif chemokine ligand 2)
- AMIGO2 (adhesion molecule with Ig like domain 2)
- PBX1 (PBX homeobox 1)
- SLCO3A1 (solute carrier organic anion transporter family member 3A1)
- CAV1 (caveolin 1)
- TGFB1I1 (transforming growth factor beta 1 induced transcript 1)
- IFI16 (interferon gamma inducible protein 16)
- MDFIC (MyoD family inhibitor domain containing)
- SLC24A3 (solute carrier family 24 member 3)
- NIBAN1 (niban apoptosis regulator 1)
- VSIG4 (V-set and immunoglobulin domain containing 4)
- POLD4 (DNA polymerase delta 4, accessory subunit)
- IGFBP5 (insulin like growth factor binding protein 5)
- LRRFIP1 (LRR binding FLII interacting protein 1)
- IGFBP2 (insulin like growth factor binding protein 2)
- CALM3 (calmodulin 3)
- XIST (X inactive specific transcript)
- MYBL1 (MYB proto-oncogene like 1)
- C5AR1 (complement C5a receptor 1)
- USP1 (ubiquitin specific peptidase 1)
- KIAA0753 (KIAA0753)
- FCER1G (Fc epsilon receptor Ig)

Decreased expression (47):
- ABHD2 (abhydrolase domain containing 2, acylglycerol lipase)
- AGT (angiotensinogen)
- AKR1B1 (aldo-keto reductase family 1 member B)
- AKR1C1 (aldo-keto reductase family 1 member C1)
- AKR1C2 (aldo-keto reductase family 1 member C2)
- AKR1C3 (aldo-keto reductase family 1 member C3)
- AP2B1 (adaptor related protein complex 2 subunit beta 1)
- BEX3 (brain expressed X-linked 3)
- CDC42 (cell division cycle 42)
- CDKN1B (cyclin dependent kinase inhibitor 1B)
- CHPT1 (choline phosphotransferase 1)
- COL9A3 (collagen type IX alpha 3 chain)
- CXCL13 (C-X-C motif chemokine ligand 13)
- CXCL14 (C-X-C motif chemokine ligand 14)
- DICER1 (dicer 1, ribonuclease III)
- DLC1 (DLC1 Rho GTPase activating protein)
- DNAJC15 (DnaJ heat shock protein family (Hsp40) member C15)
- ECI2 (enoyl-CoA delta isomerase 2)
- FABP5 (fatty acid binding protein 5)
- FOLR1 (folate receptor alpha)
- GPC3 (glypican 3)
- HSD17B2 (hydroxysteroid 17-beta dehydrogenase 2)
- ID1 (inhibitor of DNA binding 1)
- IGFBP6 (insulin like growth factor binding protein 6)
- IL6R (interleukin 6 receptor)
- IMPA2 (inositol monophosphatase 2)
- KRT14 (keratin 14)
- LYPLA1 (lysophospholipase 1)
- MAP4K4 (mitogen-activated protein kinase kinase kinase kinase 4)
- MAP7 (microtubule associated protein 7)
- MYCBP (MYC binding protein)
- NNMT (nicotinamide N-methyltransferase)
- NR1D2 (nuclear receptor subfamily 1 group D member 2)
- PHACTR2 (phosphatase and actin regulator 2)
- PLK1 (polo like kinase 1)
- POLG2 (DNA polymerase gamma 2, accessory subunit)
- PRDX4 (peroxiredoxin 4)
- PRR7 (proline rich 7, synaptic)
- RETREG1 (reticulophagy regulator 1)
- RPS11 (ribosomal protein S11)
- SELENOP (selenoprotein P)
- SOX9 (SRY-box transcription factor 9)
- STK39 (serine/threonine kinase 39)
- TGFBR2 (transforming growth factor beta receptor 2)
- WSB2 (WD repeat and SOCS box containing 2)
- YWHAE (tyrosine 3-monooxygenase/tryptophan 5-monooxygenase activation protein epsilon)
- ZBTB38 (zinc finger and BTB domain containing 38)
